G9a Embryonic stem cell Knockout GSE49669
Mus musculus, Enrichr library RNA-Seq Disease Gene and Drug Signatures from GEO

Study: GSE49669
Set type: genes differentially expressed between conditions of a GEO RNA-seq study
Resource: http://www.ncbi.nlm.nih.gov/geo/

Up-regulated or higher (498):
Cd84, Nid2, Magea5, Hspa4, Lin28a, Agrn, Rps27a-ps3, Stmn1, Rpl41, Gm5641, Pramel7, Set, GM13225, Eno1, Gm8355, Lama5, Dnmt3l, Psmd3, Notch1, Cripto, Map1b, Slc6a8, Cdc34, Rpl3, Atp5mc1,
Sinhcaf, Zfp428, Tulp4, Tasor, Myl6, Fscn1, Pfkl, Rps2, Klhl13, Ap1s3, Dusp9, Ucp2, Idh2, Tubb4b, Qki, Slc12a2, Snx5, Lmnb1, Ccng1, Sf3b4, Mki67, Rps23, Eno1b, Slc16a3, Ptges3,
Cyc1, Hnrnpul2, Acp6, Ubc, Spcs2, Gm17132, Morf4l2, Elovl6, Rbm3, Zfp980, Rps21, Ndufs4, AU018091, Cops6, Hsph1, Cul4b, Hspb1, Rps18, Ube2m, Cfl1, Akr1b1, Jam2, Alyreffm17, Rpl28, Ube2s,
Rps6-ps4, Hells, Rpl10-ps3, Rnf10, Cdk2ap1, Ccnf, Arl6ip1, Alkbh5, Nlrp4c, Rpl13a, Spin1, Rpl11, Eif1ad3, Slc38a4, Rpl39l, Myh13, Hdac2, mt-Nd4, Gm14681, Fig4, Hspa5, Atp2a2, Rpl36a, mt-Nd6, Rpl23a-ps3, Rpl23a,
Cenpa, Serpine2, Stmn2, Tuba3a, mt-Nd5, Tnfrsf22, Plin3, Ass1, Tfrc, Cggbp1, Ei24, Myl12a, Rpl8, Psg16, Maged1, BC067074, Zfp488, Bax, Iqgap1, Gm15459, Alyreffm15, Tmsb4x, Dcp2, Rps24, Prps1,
Lamb1, Pfkp, Zfp992, Dppa5a, Cbx1, Arf1, Lrp2, Cdca3, Mrfap1, Elobl, G430049J08Rik, Eif2b5, Dstn, Rcn1, Rplp2, Dnmt3a, Dhx29, Rab1a, Hmmr, Phc1, Zfp57, Magea8, Cd9, Spp1, Pou5f1,
Rhox5, Gm45038, Hspg2, Mllt6, Gpx4, Hnrnpl, Cdc20, Rtn3, Ehd1, Serpinh1, Rpl35a, Csde1, CAAA01093181, Rpl24, Pros1, Emg1, Basp1, Nckap1l, Slc12a7, Stk35, Rps14, Kdm3a, Pkm, Ctnnd1, Atp6v0c,
Mcam, Rps15a, Rps4l, Nopchap1, Hk2, Rpl27a, Eif4a1, Lig1, Slc2a3, Zmiz1, Xlr3c, Zfp518a, Gm7336, Sh3d19, D1Pas1, Tuba1c, Ybx3, Ldha, Zfp600, Upp1, Cald1, Rps29, Cmah, Smtnl2, Stt3b,
Marcks, Gja1, Ube2c, Sall4, Pfn1, Pramel6, Niban2, Pcsk6, Tuba1a, Asxl1, Psme4, Flnb, Samm50, Npm1, Rps28, Ddx39b, Rybp, Pabpc4, Rps25, Huwe1, Slmap, Gapdh, Peg3, Ppia, Rbpj,
Cand1, Zfp534, Eif4g2, Wdr82, Slc7a1, Dhtkd1, Vdac1, Ncapd2, Gabarapl2, Nphs1, Igf2r, Krt18, Skil, Trh, Kpna2rt, Rpl36, Pabpc1, Tomm70a, Rpl23, Cltc, Slc16a1, Magea2, Cnn2, Tmem59, Mdh2,
Nid1, Ak4, Foxm1, Rpl32, H2az1, Mtrex, Gtf2i, GM21293, Eif2s2, Gm13722, Folr1, Podxl, Ywhaz, Lama3, Cltb, Smc4, Gm29216, Lrpap1, Plpp1, Xlr3b, Sfmbt2, Mcl1, Rps23-ps1, Pcolce2, Bex3,
Epcam, Eif4h, H2ax, Tmem72, Srm, Tpx2, Riok3, Rplp1, Arf3, Bsg, Cndp2, Xlr3a, Fbxo15, Ctnnb1, Gm7536, Flna, Agtrap, Zfp988, Aldoa, Rpl18, Trim28, Gldc, Tcof1, Stt3a, Tspan9,
Alyreffm13, Pgrmc1, Ptms, Dnajc7, Kdm2b, Pygb, Gnas, Tpi1, Gm5989, Gm14296, Myadm, Ubxn1, Xpo1, Ywhag, Atp5mc3, Scml2, Pcbp2, Scd2, Rack1, Traf7, Neb, Kif20a, Phb2, Prps2, Uhrf1,
Zfp981, Aldh2, Zmat3, Pdia4, Prmt1, Atp5f1a, Isyna1, Myh9, Ppp1r14b, Slc7a3, Gm10163, Hmgn1, Gm4631, Mlec, Wnk1, Mkrn1, Zfp979, Ywhaq, Dync1h1, Cd81, Calm1, Mlf2, Usp5, Fgf4, Snd1,
Coil, Crmp1, Gm9531, Zscan4f, Raly, Dnajb6, Etv5, Tubb2b, Tpm1, Hnrnpa1, Rpl21, Nono, Zfp462, Eif4a-ps4, Slc2a1, Mrpl51, Ganab, Odf2, Hmgn2, Kifc1, Rpl7a, Gm13394, Rps17, Mme, Foxp4,
Aff4, Gm42927, Ss18, Krt19, mt-Co3, Vim, Alyreffm14, Fkbp4, Sh3bgrl2, Canx, Pgk1, Hmga1, A2m, Peg10, Cdh1, Dnmt3b, Eif1, Tcf7l1, Lpcat3, Apobec3, Rpl10l, Usp22, Dppa2, Cox5a, Ubr5,
Atp6-ps, Actb, Nsd1, Il6st, Dynll1, Morc1, Epha4, Cdc5l, Top2a, Col4a1, Gm17131, Ezr, Epha2, Rpn1, Poldip3, Ran, L1td1, Ak1, Ubr4, Rps15, Rtn4, Chd4, Epop, Pdpn, Lars2,
Glud1, Cnn3, Amotl2, Spint2, Pim3, Capza2, Rpl28-ps1, Lama1, Wdr1, Cdk1, Zfp987, Rex2, Cdk4, Ccn2, Rps5, Akap1, Ppp1cc, Anp32a, Gm9794, Nop2, Hsp90b1, Rbm8a, Rangap1, Zfp985, Cited2,
Tmeff1, Rps4x, Krt8, mt-Nd2, Rpl9, Snx18, Atp2b1, Dazl, Eif1ad7, Fntb, mt-Nd1, Dpysl3, Prrc1, Actn1, Ipmk, Tuba1b, Trappc13, Tpm4, Slc38a2, Snu13, Gm8730, Polr2e, Wsb1, Tubb6, Jup,
Rps19, Mov10, Apex1, Tmsb10, Vwf, Txndc5, Naa50, Rps8, Kdm6b, Tbx3, Cbx5, Rps11, Gm13230, Slc25a20, Trp53inp1, Nomo1, Cstf3, Ddx6, Gm28661, Txnip, mt-Co1, Pdia3

Down-regulated or lower (496):
Ftsj3, BC055324, Ivns1abp, Ahctf1, Orc2, Abl2, Ehmt2, Ipo7, Atmin, Zfp568, Zfp451, Rplp0, Hnrnpu, Cul3, Wdr43, Hsp90ab1, Tex19.1, Sfpq, Wapl, Sf3b3, Eprs1, Slc7a5, Thrap3, Jade1, Macroh2a1,
Hnrnpa3, Ly6e, Ndufs2, Alyref, Tor1aip2, Shmt1, Gpi1, Atp6v1b2, Jarid2, Smg7, Utrn, Cdc42ep4, Emc8, Eif4b, Abr, Cherp, Sparc, Fubp1, Taf5l, Eif4ebp1, Ppid, Farsb, Dyrk3, Cdk12, Eef1a1,
Dhx9, Slc25a4, Adam19, Erbb3, Pold2, Slc25a39, Pprc1, Dbi, Rpl13, Rps2-ps10, Fh1, N4bp1, Fancm, Cnot7, Dst, Imp4, Srsf2, Ndufs1, Nip7, Ing5, Usp10, Fgfr1, Utp4, Nrdc, Tor3a,
Chtf8, Champ1, Nup93, Atic, Suz12, Fn1, Manba, Gpx1, Srp9, Psmc5, Tfap2c, Brd7, Sumo2, Gcsh, Enah, Tpr, Ldb1, Arglu1, Fth1, Ckb, Mthfd1, Zdbf2, Psmd2, Abce1, Zc3h18,
Otud4, Map4k4, Hmces, Eif4e2, Prrc2c, Mrpl12, Nifk, Rfc1, Usp36, Ubald2, Actr3, Mcm4, Ctnnal1, Ssb, Ranbp2, Rpl4, Txn1, Fam169a, Nme7, Smarca5, Arid5b, Cox6b1, Rpl7, Hdlbp, Eif3i,
Chchd2, Psmd12, Gm15427, Mcm6, Socs2, Bptf, Slc29a1, Sgk1, Rpl3-ps1, Cox5b, Drosha, Ncor1, Ankrd11, Psme3, Hsp90aa1, Slc30a1, Cct7, Pfas, Rars1, Fnta, Mt1, Bzw1, Wdr75, Tfdp1, Ints7,
Tasor2, Zfp281, Sptbn2, Nrp2, Gsr, Ubqln4, Gli1, Chd3, Iars2, Ctcf, Rmnd5b, Nup85, Ddx19b, Fasn, Cct3, Pecam1, Gfpt2, mt-Cytb, Glul, Fsaf1, Cdt1, Pmm1, Nup133, Atp2b4, Afg3l1,
Actr2, Krt42, Ash2l, Dock6, Ptch1, Tsc22d1, Ipo9, Prpsap1, Arpc2, Tcp1, Srp68, Grb2, Sf3b2, Tsn, Dlc1, Lypla1, Kat7, Tomm20, Rrs1, Prmt7, Gnb1, Mga, Eif4a3, Sde2, Srsf1,
Bclaf1, Wdr12, Mbtps1, Fblim1, Sgo2a, Skp1, Uba52rt, Klhl12, Gps1, Cmip, Rpsa, Mtmr7, Nploc4, Nucleolin, Nol6, Fanca, Rbmxl1, P4hb, Cnot11, Srrm2, Rrm2, Ddx5, Tsr1, Aars1, E2f4,
Rpsa-ps10, Nasp, Rrp15, Ccnt2, Tent4b, Tpm3, Timm44, Rpl38, Asnsd1, Cops8, Usp37, Rbm39, Cox4i1, Tmem131, Nek2, Sumo1, Fbxo22, Sfrp1, ADSS, Inpp5d, Pcolce, Smarce1, Map1s, Nol11, Kif5b,
Nudc, Dbf4, Paics, Dnajc21, Rpl31, Ppm1g, Sms, Nop58, Atrx, Tfcp2l1, Klhdc4, Mcm5, Lsm4, Glg1, Heatr1, Cd63, Dtl, Vps4b, Sh3bp4, AU015836, Eef1g, Eftud2, Ddx39a, Dld, Atp5pd,
Qars1, Dars1, Sars1, Myo10, Parp1, Dus1l, Nf2, Ddx21, Uggt1, Rai14, Kat2a, Txnrd1, Ist1, H3f3b, Klf2, Rbbp4, Pcm1, Slc39a14, Zc3h11a, Gemin4, Kpna2, Csnk1d, G3bp2, Mrpl15, Prdx2,
Gjb3, Pebp1, Plec, Sf1, Urb2, Gart, Ptma, Esrrb, Gm13237, Ewsr1, Tma16, mt-Atp6, Hmga1b, Kdm5b, Fzd7, Dcaf8, Coa5, Tcf25, Ttll4, Rpl18a, Snrpe, Asns, Rfwd3, Itpk1, Tpp2,
Eef1b2, Nup153, Kat6b, Dnpep, Def8, Sdha, Llgl2, Ruvbl2, Anp32b, Cenpf, Slc7a6, Cops5, Cacybp, Nup88, Psmd7, Aamp, Arhgef1, Tdh, Oga, Cct4, Ap1g1, Mdm4, Cnot9, Got2, Nap1l1,
Uba52, Ssrp1, Mybbp1a, Dtymk, Uba1, Galk1, Snrnp200, Hip1, Adipor1, Polr2c, Nob1, Vps35, Pom121, Ube2o, Dcaf15, Rcc2, Mt2, B3gnt7, Adsl, Ccdc43, Rps18-ps6, Sox2, Ddx42, Edc4, Mak16,
Anapc10, Actg1, Setd5, Cfdp1, H3f3a, Farsa, Txndc9, Wwp2, Inhbb, Hmgb2, Ldhb, Rpl19, Topbp1, Srrm1, mt-Co2, Ddx18, Eif3c, Cnot1, Fus, Prpf8, Nsf, Upf1, Actr1b, Ap1m1, Nr5a2,
Son, Impdh2, Rbbp5, Kif14, Hdac6, Pnkd, Prpf3, Prpsap2, Vdac3, Calm2, Get3, St13, Eif5b, Trip12, Colgalt1, Psmd1, Tcea1, Ccdc47, Aprt, Sall1, Rsl1d1, Tmem183a, Hnrnpa2b1, Phf3, Srsf6,
Eif3h, Slc39a10, Tnpo2, Nudt21, Cotl1, Eif3a, Fto, Nedd4, Nutf2-ps1, Cct2, Ppp1r15b, Xrcc5, Kpnb1, Ogt, Psip1, Nucks1, Gigyf2, Exo1, Dnaja2, Etv4, Nvl, Brca1, Heatr3, Hnrnph1, Jak3,
Alpl, Dhx38, Ptprf, Kansl3, Copa, Cct8, Wbp2, Trmt1, Nif3l1, Hspe1, Fam168b, Kars1, Mcm3, Nop56, Rasgrp2, Marcksl1, Sf3b1, Xab2, Atad2, Noc2l, Smarcd2, Apoe, Dcaf7, Prkar1a, Aldh9a1,
Gm15500, Gab1, Ddx19a, Hs6st1, Eef2, Srsf7, Rrbp1, Lbr, Cyb5b, Psat1, Rpl37a, Eif2d, Ftl1, Atp5f1b, Hspd1, Prdx1, Fkbp3, Mcm10, Dynll2, Nherf1, Slc38a10
